Organism: Homo sapiens
Source: Enrichr library LINCS L1000 Chem Pert
Set type: genes differentially expressed after treatment with a drug or compound
Resource: https://clue.io/

Up-regulated or higher (14):
HSPA1L, SNX13, DNAJA2, NUP133, LILRB3, DTNB, PPAN, TBC1D1, GPATCH1, DMAC2, LEPR, BEX4, NFIB, SHTN1

Down-regulated or lower (36):
- CFLAR (CASP8 and FADD like apoptosis regulator)
- MBOAT7 (membrane bound acylglycerophosphatidylinositol O-acyltransferase MBOAT7)
- COPS7B (COP9 signalosome subunit 7B)
- ZSCAN12 (zinc finger and SCAN domain containing 12)
- CBLB (Cbl proto-oncogene B)
- RAI14 (retinoic acid induced 14)
- ARHGEF18 (Rho/Rac guanine nucleotide exchange factor 18)
- ZSCAN16 (zinc finger and SCAN domain containing 16)
- DUT (deoxyuridine triphosphatase)
- HOXD10 (homeobox D10)
- CRK (CRK proto-oncogene, adaptor protein)
- CDK19 (cyclin dependent kinase 19)
- TMCO1 (transmembrane and coiled-coil domains 1)
- OR10J1 (olfactory receptor family 10 subfamily J member 1)
- CISD1 (CDGSH iron sulfur domain 1)
- CD207 (CD207 molecule)
- EPAS1 (endothelial PAS domain protein 1)
- HESX1 (HESX homeobox 1)
- H2AC11 (H2A clustered histone 11)
- HTR3A (5-hydroxytryptamine receptor 3A)
- FAM149B1 (family with sequence similarity 149 member B1)
- CIB2 (calcium and integrin binding family member 2)
- C6orf62 (chromosome 6 open reading frame 62)
- COPS8 (COP9 signalosome subunit 8)
- ZYX (zyxin)
- UTP14A (UTP14A small subunit processome component)
- ASB4 (ankyrin repeat and SOCS box containing 4)
- DICER1 (dicer 1, ribonuclease III)
- NPEPL1 (aminopeptidase like 1)
- CTSD (cathepsin D)
- CD7 (CD7 molecule)
- MAPKAPK5 (MAPK activated protein kinase 5)
- BCAT2 (branched chain amino acid transaminase 2)
- ZZEF1 (zinc finger ZZ-type and EF-hand domain containing 1)
- HEG1 (heart development protein with EGF like domains 1)
- HTR2C (5-hydroxytryptamine receptor 2C)

Gene list: CPD001 MCF7 6H-lomefloxacin hydrochloride-10.0
